Gene set: CPC019 MCF7 6H-BRD-K07005393-10.0
Species: Homo sapiens
Database: Enrichr library LINCS L1000 Chem Pert
Set type: genes differentially expressed after treatment with a drug or compound
Resource: https://clue.io/

Up-regulated or higher (51):
CARMIL1 ZWINT IGF1R PTK2B CD40 ARID4B INPP4A ABCE1 NPHP4 GCAT ADH5 CD33 AK2 CTRB2 CBLL1 NABP2 ZXDB CASP10 SSBP2 CD93 APOL5 MTCL1 ZNF768 CEBPD ABCA6
EDEM1 AURKA ATF4 CCL17 PPP2R5D CCDC144A ASRGL1 COLGALT2 MSX1 SLC27A3 BNC2 KDM4C ABCA5 ITGB6 MARS1 ITGB5 PRKAG2 PLS1 PRKCI ADCY9 IFT81 FUS CCL25 CLN5 EFNB2
KAT8

Down-regulated or lower (29):
- CDK10 (cyclin dependent kinase 10)
- GTF2E2 (general transcription factor IIE subunit 2)
- SATB1 (SATB homeobox 1)
- CCDC121 (coiled-coil domain containing 121)
- ATG9A (autophagy related 9A)
- AAGAB (alpha and gamma adaptin binding protein)
- BHMT2 (betaine--homocysteine S-methyltransferase 2)
- DCAF8 (DDB1 and CUL4 associated factor 8)
- FBXW10B (F-box and WD repeat domain containing 10B)
- CREB3L1 (cAMP responsive element binding protein 3 like 1)
- ATP8B4 (ATPase phospholipid transporting 8B4 (putative))
- ECEL1 (endothelin converting enzyme like 1)
- PTPN21 (protein tyrosine phosphatase non-receptor type 21)
- HCG4B (HLA complex group 4B)
- AMPD2 (adenosine monophosphate deaminase 2)
- NFKBIE (NFKB inhibitor epsilon)
- FBXO5 (F-box protein 5)
- LPGAT1 (lysophosphatidylglycerol acyltransferase 1)
- CCHCR1 (coiled-coil alpha-helical rod protein 1)
- CEP57 (centrosomal protein 57)
- TGM1 (transglutaminase 1)
- ACKR4 (atypical chemokine receptor 4)
- KIF14 (kinesin family member 14)
- HTR5A (5-hydroxytryptamine receptor 5A)
- GNAT1 (G protein subunit alpha transducin 1)
- BCL2A1 (BCL2 related protein A1)
- CACNA1I (calcium voltage-gated channel subunit alpha1 I)
- PAXBP1 (PAX3 and PAX7 binding protein 1)
- NRF1 (nuclear respiratory factor 1)
